LJP006 MDAMB231 3H-Y-39983-10
Homo sapiens, Enrichr library LINCS L1000 Chem Pert

Set type: genes differentially expressed after treatment with a drug or compound
Resource: https://clue.io/

Up-regulated or higher (51):
IPO13 HOXB2 LDOC1 RGS1 RGS5 ITM2A FKBP1B THY1 AHCYL1 H2BC5 PCK1 GUCY1A1 COL3A1 AKR1C2 H1-2 HDGFL3 CLDN10 TFPI2 ASPN HLA-DQB1 PRKCH MPPED2 RASGRP1 COL15A1 CD200
LAPTM4B AGR2 BID S100P CDC42BPA TUSC3 COL1A2 C1orf54 COL6A2 MLLT11 DCHS1 LYRM1 PLBD1 ATP2C1 AKR1C1 GUCY1B1 PON2 CPM DCN MUC16 HPGD RAPGEF5 NQO1 HLA-DQA1 LPL
APOC1

Down-regulated or lower (81):
- CLU (clusterin)
- SMAD3 (SMAD family member 3)
- JADE2 (jade family PHD finger 2)
- LAP3 (leucine aminopeptidase 3)
- BAMBI (BMP and activin membrane bound inhibitor)
- SCGB2A2 (secretoglobin family 2A member 2)
- DDX3Y (DEAD-box helicase 3 Y-linked)
- THBS1 (thrombospondin 1)
- NFIL3 (nuclear factor, interleukin 3 regulated)
- MAT2A (methionine adenosyltransferase 2A)
- KLF6 (KLF transcription factor 6)
- CHIC2 (cysteine rich hydrophobic domain 2)
- MT1HL1 (metallothionein 1H like 1)
- SUV39H1 (SUV39H1 histone lysine methyltransferase)
- FABP5 (fatty acid binding protein 5)
- PLK1 (polo like kinase 1)
- GADD45B (growth arrest and DNA damage inducible beta)
- NFKBIA (NFKB inhibitor alpha)
- BACH1 (BTB domain and CNC homolog 1)
- UTP3 (UTP3 small subunit processome component)
- TFAP2A (transcription factor AP-2 alpha)
- SRSF6 (serine and arginine rich splicing factor 6)
- WEE1 (WEE1 G2 checkpoint kinase)
- IER3 (immediate early response 3)
- IER2 (immediate early response 2)
- CXCR4 (C-X-C motif chemokine receptor 4)
- RARRES1 (retinoic acid receptor responder 1)
- TFF3 (trefoil factor 3)
- NAT1 (N-acetyltransferase 1)
- MT1H (metallothionein 1H)
- SGK1 (serum/glucocorticoid regulated kinase 1)
- FKBP5 (FKBP prolyl isomerase 5)
- LPIN1 (lipin 1)
- RHOB (ras homolog family member B)
- NRG1 (neuregulin 1)
- MT2A (metallothionein 2A)
- MAFB (MAF bZIP transcription factor B)
- CCN2 (cellular communication network factor 2)
- PAN2 (poly(A) specific ribonuclease subunit PAN2)
- MT1X (metallothionein 1X)
- CCN1 (cellular communication network factor 1)
- MT1E (metallothionein 1E)
- PMAIP1 (phorbol-12-myristate-13-acetate-induced protein 1)
- DNAJB1 (DnaJ heat shock protein family (Hsp40) member B1)
- ADRB2 (adrenoceptor beta 2)
- IFIT5 (interferon induced protein with tetratricopeptide repeats 5)
- ARHGEF3 (Rho guanine nucleotide exchange factor 3)
- BTG1 (BTG anti-proliferation factor 1)
- EGR2 (early growth response 2)
- GLUL (glutamate-ammonia ligase)
- FZD7 (frizzled class receptor 7)
- NKX3-1 (NK3 homeobox 1)
- PLA2G2A (phospholipase A2 group IIA)
- EIF5 (eukaryotic translation initiation factor 5)
- CASP2 (caspase 2)
- TENT5A (terminal nucleotidyltransferase 5A)
- SOCS1 (suppressor of cytokine signaling 1)
- RHOBTB3 (Rho related BTB domain containing 3)
- STX3 (syntaxin 3)
- TLR4 (toll like receptor 4)
- NRIP1 (nuclear receptor interacting protein 1)
- KDM3A (lysine demethylase 3A)
- ADM (adrenomedullin)
- CNOT4 (CCR4-NOT transcription complex subunit 4)
- RPP38 (ribonuclease P/MRP subunit p38)
- CDC25A (cell division cycle 25A)
- CDCA4 (cell division cycle associated 4)
- CST1 (cystatin SN)
- GBP1 (guanylate binding protein 1)
- CITED2 (Cbp/p300 interacting transactivator with ED-rich tail 2)
- MYC (MYC proto-oncogene, bHLH transcription factor)
- IFIT3 (interferon induced protein with tetratricopeptide repeats 3)
- DKK1 (dickkopf Wnt signaling pathway inhibitor 1)
- BMP4 (bone morphogenetic protein 4)
- GATA6 (GATA binding protein 6)
- KLHL21 (kelch like family member 21)
- LTF (lactotransferrin)
- CCNA2 (cyclin A2)
- FADD (Fas associated via death domain)
- MCL1 (MCL1 apoptosis regulator, BCL2 family member)
- JUN (Jun proto-oncogene, AP-1 transcription factor subunit)
